Set: Neratinib (maleate)_NCI-H23
Species: Homo sapiens
Database: Harmonizome dataset Tahoe Therapeutics Tahoe 100M Perturbation Atlas
Description: Neratinib (maleate) perturbation in NCI-H23 cell line (Tahoe Therapeutics)
Set type: drug perturbation
Association: gene-drug perturbation associations by differential expression of gene following drug perturbation
Measurement: gene expression by RNA-seq

Increased expression (100):
- AKAP12 (A-kinase anchoring protein 12)
- SCD (stearoyl-CoA desaturase)
- TXNRD1 (thioredoxin reductase 1)
- IMMP2L (inner mitochondrial membrane peptidase subunit 2)
- ERRFI1 (ERBB receptor feedback inhibitor 1)
- EEF2 (eukaryotic translation elongation factor 2)
- HSP90AB1 (heat shock protein 90 alpha family class B member 1)
- TPM3 (tropomyosin 3)
- MTHFD1L (methylenetetrahydrofolate dehydrogenase (NADP+ dependent) 1 like)
- PCBP2 (poly(rC) binding protein 2)
- RAD51B (RAD51 paralog B)
- ANKRD11 (ankyrin repeat domain 11)
- RIMS2 (regulating synaptic membrane exocytosis 2)
- WWOX (WW domain containing oxidoreductase)
- AGAP1 (ArfGAP with GTPase domain, ankyrin repeat and PH domain 1)
- FMNL2 (formin like 2)
- MYH9 (myosin heavy chain 9)
- XPOT (exportin for tRNA)
- GARS1 (glycyl-tRNA synthetase 1)
- PRELID2 (PRELI domain containing 2)
- EIF2AK2 (eukaryotic translation initiation factor 2 alpha kinase 2)
- RPS18 (ribosomal protein S18)
- KCNMA1 (potassium calcium-activated channel subfamily M alpha 1)
- ADAR (adenosine deaminase RNA specific)
- PFKP (phosphofructokinase, platelet)
- MTHFD2 (methylenetetrahydrofolate dehydrogenase (NADP+ dependent) 2, methenyltetrahydrofolate cyclohydrolase)
- SESN2 (sestrin 2)
- RPL3 (ribosomal protein L3)
- ITPR2 (inositol 1,4,5-trisphosphate receptor type 2)
- THSD4 (thrombospondin type 1 domain containing 4)
- ZFAND3 (zinc finger AN1-type containing 3)
- CCND2 (cyclin D2)
- SVIL (supervillin)
- KPNA4 (karyopherin subunit alpha 4)
- ERO1A (endoplasmic reticulum oxidoreductase 1 alpha)
- SENP6 (SUMO specific peptidase 6)
- RUSC2 (RUN and SH3 domain containing 2)
- PLEC (plectin)
- MCL1 (MCL1 apoptosis regulator, BCL2 family member)
- KTN1 (kinectin 1)
- MAP1B (microtubule associated protein 1B)
- EIF4G3 (eukaryotic translation initiation factor 4 gamma 3)
- EEF1A1 (eukaryotic translation elongation factor 1 alpha 1)
- ERC1 (ELKS/RAB6-interacting/CAST family member 1)
- CUX1 (cut like homeobox 1)
- PRKCE (protein kinase C epsilon)
- EXOC4 (exocyst complex component 4)
- MAP4 (microtubule associated protein 4)
- LOXL2 (lysyl oxidase like 2)
- ANK2 (ankyrin 2)
- RPS12 (ribosomal protein S12)
- DST (dystonin)
- MDGA2 (MAM domain containing glycosylphosphatidylinositol anchor 2)
- POTEF (POTE ankyrin domain family member F)
- HSPD1 (heat shock protein family D (Hsp60) member 1)
- IGF1R (insulin like growth factor 1 receptor)
- UAP1 (UDP-N-acetylglucosamine pyrophosphorylase 1)
- DSPP (dentin sialophosphoprotein)
- YARS1 (tyrosyl-tRNA synthetase 1)
- CDCP1 (CUB domain containing protein 1)
- HMOX1 (heme oxygenase 1)
- IARS1 (isoleucyl-tRNA synthetase 1)
- HSP90AA1 (heat shock protein 90 alpha family class A member 1)
- MARS1 (methionyl-tRNA synthetase 1)
- TPI1 (triosephosphate isomerase 1)
- HSPA9 (heat shock protein family A (Hsp70) member 9)
- AFF3 (ALF transcription elongation factor 3)
- DENR (density regulated re-initiation and release factor)
- CTNNA1 (catenin alpha 1)
- NFE2L1 (NFE2 like bZIP transcription factor 1)
- SNRNP200 (small nuclear ribonucleoprotein U5 subunit 200)
- TRIO (trio Rho guanine nucleotide exchange factor)
- SLC7A1 (solute carrier family 7 member 1)
- HNRNPA3 (heterogeneous nuclear ribonucleoprotein A3)
- MACF1 (microtubule actin crosslinking factor 1)
- GBE1 (1,4-alpha-glucan branching enzyme 1)
- SLC2A3 (solute carrier family 2 member 3)
- RPS3 (ribosomal protein S3)
- JMJD1C (jumonji domain containing 1C)
- SIPA1L1 (signal induced proliferation associated 1 like 1)
- APP (amyloid beta precursor protein)
- SND1 (staphylococcal nuclease and tudor domain containing 1)
- HNRNPA1 (heterogeneous nuclear ribonucleoprotein A1)
- PYGL (glycogen phosphorylase L)
- ITGB1 (integrin subunit beta 1)
- DYNC1H1 (dynein cytoplasmic 1 heavy chain 1)
- KCNQ5 (potassium voltage-gated channel subfamily Q member 5)
- DNAH14 (dynein axonemal heavy chain 14)
- CTTN (cortactin)
- EIF5 (eukaryotic translation initiation factor 5)
- DNAJC5 (DnaJ heat shock protein family (Hsp40) member C5)
- HSPA8 (heat shock protein family A (Hsp70) member 8)
- KIF1A (kinesin family member 1A)
- TARS1 (threonyl-tRNA synthetase 1)
- AARS1 (alanyl-tRNA synthetase 1)
- IFI6 (interferon alpha inducible protein 6)
- PFKFB3 (6-phosphofructo-2-kinase/fructose-2,6-biphosphatase 3)
- BABAM2 (BRISC and BRCA1 A complex member 2)
- FLNA (filamin A)
- CAMTA1 (calmodulin binding transcription activator 1)

Decreased expression (100):
- GAPDH (glyceraldehyde-3-phosphate dehydrogenase)
- TFPI2 (tissue factor pathway inhibitor 2)
- PTMA (prothymosin alpha)
- TOP2A (DNA topoisomerase II alpha)
- WSB1 (WD repeat and SOCS box containing 1)
- HSP90B1 (heat shock protein 90 beta family member 1)
- TMSB10 (thymosin beta 10)
- PDE10A (phosphodiesterase 10A)
- UBC (ubiquitin C)
- POLR2A (RNA polymerase II subunit A)
- HMGA2 (high mobility group AT-hook 2)
- RPS27A (ribosomal protein S27a)
- SYNE2 (spectrin repeat containing nuclear envelope protein 2)
- SMC4 (structural maintenance of chromosomes 4)
- VCL (vinculin)
- RRM2 (ribonucleotide reductase regulatory subunit M2)
- STC1 (stanniocalcin 1)
- PHLDB2 (pleckstrin homology like domain family B member 2)
- EML4 (EMAP like 4)
- NABP1 (nucleic acid binding protein 1)
- PDE4D (phosphodiesterase 4D)
- TM4SF1 (transmembrane 4 L six family member 1)
- EIF4A1 (eukaryotic translation initiation factor 4A1)
- ADGRG6 (adhesion G protein-coupled receptor G6)
- CALM2 (calmodulin 2)
- HSPA5 (heat shock protein family A (Hsp70) member 5)
- CSGALNACT1 (chondroitin sulfate N-acetylgalactosaminyltransferase 1)
- RPL23 (ribosomal protein L23)
- LOC102724023 (glutamine amidotransferase class 1 domain containing 3B)
- PITPNC1 (phosphatidylinositol transfer protein cytoplasmic 1)
- MKI67 (marker of proliferation Ki-67)
- WNT2B (Wnt family member 2B)
- IER3 (immediate early response 3)
- ARL6IP1 (ARL6 interacting reticulophagy regulator 1)
- H1-0 (H1.0 linker histone)
- IGF2 (insulin like growth factor 2)
- HNRNPC (heterogeneous nuclear ribonucleoprotein C)
- NR4A2 (nuclear receptor subfamily 4 group A member 2)
- PTPN12 (protein tyrosine phosphatase non-receptor type 12)
- RPS15 (ribosomal protein S15)
- TFPI (tissue factor pathway inhibitor)
- NCOA7 (nuclear receptor coactivator 7)
- XRCC5 (X-ray repair cross complementing 5)
- NFAT5 (nuclear factor of activated T cells 5)
- ATAD2 (ATPase family AAA domain containing 2)
- RYR3 (ryanodine receptor 3)
- TANC2 (tetratricopeptide repeat, ankyrin repeat and coiled-coil containing 2)
- BMP5 (bone morphogenetic protein 5)
- MCTP1 (multiple C2 and transmembrane domain containing 1)
- AP1S3 (adaptor related protein complex 1 subunit sigma 3)
- NCAPD2 (non-SMC condensin I complex subunit D2)
- SMAD3 (SMAD family member 3)
- BPTF (bromodomain PHD finger transcription factor)
- ZMYND8 (zinc finger MYND-type containing 8)
- MYPN (myopalladin)
- KHDRBS1 (KH RNA binding domain containing, signal transduction associated 1)
- CAPZA1 (capping actin protein of muscle Z-line subunit alpha 1)
- PPP1R10 (protein phosphatase 1 regulatory subunit 10)
- FTL (ferritin light chain)
- PPP1CC (protein phosphatase 1 catalytic subunit gamma)
- PRRC2C (proline rich coiled-coil 2C)
- TPX2 (TPX2 microtubule nucleation factor)
- ZNF217 (zinc finger protein 217)
- HNRNPA2B1 (heterogeneous nuclear ribonucleoprotein A2/B1)
- ANP32E (acidic nuclear phosphoprotein 32 family member E)
- ETV6 (ETS variant transcription factor 6)
- MYL12A (myosin light chain 12A)
- VMP1 (vacuole membrane protein 1)
- EGR1 (early growth response 1)
- DIAPH3 (diaphanous related formin 3)
- HERC4 (HECT and RLD domain containing E3 ubiquitin protein ligase 4)
- PDE4B (phosphodiesterase 4B)
- KIAA1328 (KIAA1328)
- MBNL2 (muscleblind like splicing regulator 2)
- HNRNPH1 (heterogeneous nuclear ribonucleoprotein H1)
- WDPCP (WD repeat containing planar cell polarity effector)
- ANLN (anillin, actin binding protein)
- RAB7A (RAB7A, member RAS oncogene family)
- NUSAP1 (nucleolar and spindle associated protein 1)
- SNAP25 (synaptosome associated protein 25)
- MYOF (myoferlin)
- EFNA5 (ephrin A5)
- TMPO (thymopoietin)
- SEMA3A (semaphorin 3A)
- MAP3K20 (mitogen-activated protein kinase kinase kinase 20)
- ITSN1 (intersectin 1)
- KNL1 (kinetochore scaffold 1)
- BRD2 (bromodomain containing 2)
- FAM199X (family with sequence similarity 199, X-linked)
- FMN1 (formin 1)
- CCND1 (cyclin D1)
- COL5A2 (collagen type V alpha 2 chain)
- THRAP3 (thyroid hormone receptor associated protein 3)
- INTS6 (integrator complex subunit 6)
- S100A10 (S100 calcium binding protein A10)
- H3-3B (H3.3 histone B)
- RLF (RLF zinc finger)
- SEMA3C (semaphorin 3C)
- GOLGA4 (golgin A4)
- NFKB1 (nuclear factor kappa B subunit 1)
